Valyltryptophan
Homo sapiens, Enrichr library LINCS L1000 Chem Pert Consensus Sigs

Set type: genes differentially expressed after treatment with a drug or compound
Resource: https://maayanlab.cloud/sigcom-lincs/#/Download

Up-regulated or higher (248):
ABCC3 ABCG2 ACTA2 ACTG2 ADD3 ADGRG2 ADGRG6 ADH1B ADORA2B AFP AHSA1 AHSG AK2 AKR1B10 ALB ALDH1A3 ALDOB ANGPT1 ANXA4 AOC1 APOA1 APOB APOH AREG ARL14
ATF3 ATG3 ATP10B ATP5MC1 AZIN1 BICC1 BIRC2 BIRC3 BPIFA1 BZW2 C3 C4BPA C7 CAPN2 CCN1 CCN2 CD200 CD86 CDC20 CDC45 CEACAM5 CEACAM6 CEACAM7 CES1 CFAP20
CFD CFH CHEK1 CHPT1 CILP CLDN7 CLEC3B COL14A1 COL15A1 COL3A1 COL5A1 COL5A2 CP CRISP3 CSRP1 CXCL10 CXCL12 CXCL8 CYCS CYP4B1 DCN DDT DEFB1 DKK1 DLD
DLK1 DUSP1 E2F2 EDN3 EFEMP1 EGR2 EIF1AY EIF5 ELF3 EPS8L3 F13A1 F2RL1 FABP1 FBLN1 FBN1 FCGBP FDX1 FEZ1 FGA FGB FGG FGL1 FXYD2 GABRP GADD45B
GATA6 GBP1 GC GCNT3 GINS4 GPRC5A GPX2 GRB7 GSTM3 HAL HEATR1 HEPH HK3 HSD11B2 HSD17B2 ID3 IFI27 IFI44 IFI44L IFIT1 IFIT3 IGFBP1 IKBKE IKZF1 IL18
IL7R INAVA INHBB ISG15 ISLR ITIH2 ITPA KLF5 KLF6 KLK11 KRT18 KRT19 KRT20 KRT23 KRT7 KRT8 KRT81 LAD1 LAIR1 LAMA2 LAMB1 LBP LCN2 LGALS4 LGALS9
LIF LPAR1 MAGEA1 MAGEA12 MAGEA3 MAGEA6 MAPK13 MCL1 ME2 MEIS1 MGP MME MSLN MUC16 MUC5B MX1 MX2 MYRF NAMPT NCF2 NCKAP1L NFKBIA NID1 NR2F6 NR4A3
OASL OLFML1 OPN3 ORM1 PBX3 PCDH9 PCOLCE PDGFRA PDLIM2 PDSS1 PEG3 PER2 PGAM1 PKP2 PLA2G2A PLAC8 PLCE1 PLEKHJ1 PLLP PPA1 PRSS3 PTBP2 PTGER4 RAB14 RAB25
RABGGTB RAMP1 RARRES1 RASSF4 RCAN1 RGS4 RHOBTB3 RNASET2 RPIA RPL10 RPS4Y1 RPS6KA1 RTN1 S100P SCNN1A SDC2 SDF2L1 SDHD SERPINA1 SERPINA5 SERPINA6 SLC26A2 SLC26A3 SLPI SNAI2
SPINK1 SRGN SRPX2 TAGLN TAGLN2 TCN1 TEX10 TF TFF3 TFRC THBS2 THY1 TM4SF4 TP53I3 TPPP3 TSPAN8 TTR U2AF1 UGT2B15 VCAN VIL1 VNN1 VTN

Down-regulated or lower (239):
ABCC4, ABHD4, ACVR1, ADAM10, ADAT1, ADRB2, AKR1C3, ALDH2, AMACR, ANKRD10, AQP3, ARG2, ARHGEF3, ARMCX1, ARMCX2, ASNS, ATP13A2, ATP2B4, ATP8A1, ATP9A, AUTS2, BACE2, BASP1, BCAM, BMP6,
BSG, BTG2, CAB39, CACNA2D2, CCNG2, CD74, CDC42BPB, CDH3, CDK17, CDKN1C, CELSR1, CHI3L2, CHN2, CLIC4, CLSTN1, CLU, COBLL1, COPS7A, CST3, CTH, CTNND1, CXCL14, CXCL9, CYB5R1, DACH1,
DCLK1, DDIT4, DIPK1A, DOCK9, DPP4, DSP, EPHX1, ESYT1, FAM117A, FASN, FBXL7, FBXO11, FGF13, FHL1, FKBP11, GALNT7, GCC2, GNAS, GNG11, GOLGA8A, GOLGB1, GOLM1, GOLPH3L, GPC4, GPNMB,
GRIA2, GRN, GTF2IRD1, GZMK, HECA, HERPUD1, HEY1, HMG20B, HMGCS1, HMOX1, HPCAL1, HSPG2, IARS2, IL13RA1, INSIG1, ITGA6, ITPKB, JCHAIN, KANK1, KCNN2, KCNS3, KDELR1, KDM5B, KIF1A, KLHL21,
KLK3, KRT14, KRT6A, LAMP3, LBH, LPAR6, LTF, MACF1, MAF, MAFB, MAN2A1, MAP7, MARK4, MAST4, MAZ, MDFIC, MEF2A, MERTK, MET, MLLT3, MMP1, MPPED2, MREG, MS4A1, MSX1,
MYCN, MYL6B, MYO1D, MYO6, NAV2, NBL1, NCK2, NEFH, NELFCD, NPC1, NPIPA1, NQO2, NUCB1, OLFM1, OS9, OSBPL10, PAK1, PAX5, PCDH8, PDE2A, PERP, PEX10, PIEZO1, PINK1, PIP5K1C,
PITPNC1, PKP4, PLAAT1, PLEK, PLEKHA5, PLIN2, POU2AF1, PPBP, PPL, PPM1H, PRF1, PRKAR2B, PTMS, PTOV1, PTPN4, QPCT, RAB38, RABEP2, RCN1, REEP1, RERE, RESF1, RGS10, RNF103, RPS6KC1,
RREB1, SC5D, SCAMP4, SCD, SCUBE2, SEL1L3, SERPINE2, SH3BP4, SLC12A7, SLC38A2, SLC39A6, SLC7A1, SLC7A11, SLC7A5, SLC7A8, SMARCA1, SPATS2, SPRR1B, ST3GAL5, STK10, STXBP2, SYNJ2, SYT1, TAL1, TARP,
TBC1D16, TBC1D4, TBC1D9, TGFB1, THBD, TLN1, TM7SF2, TMEM131, TMEM184B, TMEM268, TNC, TNFRSF17, TP63, TPBG, TPM4, TPP1, TRAF5, TRIB2, TSPAN13, TSPYL5, TUBB6, TULP4, TXNDC9, UNC13B, USP48,
USP6NL, USP7, VAMP1, VCAM1, VPS35L, WASF1, WDR6, WDTC1, WIPI1, WWOX, YPEL5, ZBTB18, ZCCHC14, ZNF544
